Organism: Homo sapiens
Source: Enrichr library RNAseq Automatic GEO Signatures Human
Set type: genes differentially expressed between conditions of a GEO RNA-seq study

Up-regulated or higher (250):
PRPF4, ESYT1, BNIP3P11, JPT2, EXTL3, ARPC4, TAX1BP3, TECR, TWNK, TANGO2, SHISA5, USP22, PLCD3, POM121C, TUBGCP5, RUMY3, ZNF667, LRAT, CTNNA1, BET1L, TMEM185A, GTF2IP4, VWCE, TRIM39, TRIM44,
SURF4, NAP1L6P, NES, HLCS, DENND2A, LLNLR-285B5.1, GEMIN4, NT5DC3, RRM2, SLC12A4, ARL16, RSPH3, HCN1, CRCP, FTSJ1, CCL25, ORC6, IGFBP4, KCTD10, TUBB3, UBXN2A, IGHVII-30-43, PRDM13, PHF19, LCAT,
MLXIP, ABCF1, C1GALT1C1L, FAAP24, SLC35E1, CCDC152, TUBB6, NDRG4, NOMO2, MON1B, RTL8B, MTG2, MAPK1IP1L, DDOST, CEL, MAP2K3, ALG3, DPYSL2, LRRC8E, SRPRA, DFFB, SMS, RAC1, PCSK7, FBXO40,
ACTB, PUS7, C1QTNF7, AZIN1, BATF3, MYADM, PDE12, INPP5F, PACRGL, MRM1, DNAJB2, IQCC, ZC3H12A, MLF2, DCLRE1C, PMFBP1, NCBP2, JPT1, GUCA1A, NXN, ETS2, ZNF286B, PLOD3, CD81, CHST12,
PER1, SAV1, PFKFB3, BCL2L11, NPLOC4, PTGES3, MTFP1, EIF1AD, CCDC8, DOLPP1, BRME1, SYT11, SPINT1, NOCT, ISG20L2, RP11-564D11.3, CTAGE4, CIAO1, CYB5R3, DBNDD1, MED29, STK24, RAE1, PRKACA, AATF,
CHD8, DUSP14, SMAD3, LAMC3, PPP6R1, LIMD1, SMG9, OXCT2P1, ALKBH5, CHSY1, GJC1, ELAVL1, GPI, RASL11B, SLC31A1, SLC35A2, RHOA, EAF1, ZNF470, TPM4, SH2D3A, CDX4, SEC13, ZFP28, FO538757.1,
SF3B2, ITGB5, SLC35E3, EIF4G1, ALDOA, MRPS30, TSKU, SYT16, GNB1, TNFRSF21, ARMC7, DFFA, TUSC1, IRAK4, RP11-619A10.1, CALD1, KCNS1, PLP2, MANBAL, ATP6V1E2, PIM2, TTPAL, MYL9, C9orf78, CCN1,
LDHAP4, TRIM6, CCNB3, UPF1, EPHA2, CS, RAB8A, GTF3C5, BLMH, TFIP11, GLYATL1, IGLON5, DPYSL4, NOPCHAP1, GNA12, UBE2V1, POLR2D, PELO, H2BC18, NMT1, BYSL, MXRA7, RAF1, UBA1, ABCB6,
PAQR7, GID8, FBXL7, ASB6, TNPO2, YWHAH, PLEKHO2, MAGEL2, CALHM6, LRRC59, COL6A1, SLC39A7, FKBP11, POFUT1, PFKP, PRMT2IP, ATL3, SCAMP2, CTD-2561J22.3, COL26A1, MOV10, FAM24B, SEPTIN6, EIF3I, APEX2,
SLC2A1, CATSPERZ, L3MBTL2, KANSL3, NF2, FBLN1, RNF114, PRR3, FAM219A, RABGGTA, DROSHA, NOL6, DCAF12L1, RGS16, HBEGF, MTRFR, RFX1, NCS1, CNN2, FAAP100, CENPO, CPXM1, ZNF71, UBL4A, RCC2

Down-regulated or lower (250):
DUOXA2 SYNDIG1 UGT2B10 MCCC1 IKZF2 TMEM64 GGT3P FAM20A SLC2A2 MISFA ENTPD3 ADAMTS6 SERPINA4 KCNG3 FGB PROS1 JAKMIP2 GRHL1 RAPGEF4 PTPN4 RBBP8NL GLIS1 SUCNR1 ZNF594 ADH1C
MRPL50P1 PON1 ADH1A TACSTD2 ITIH2 SLC35A1 XXBAC-BCX105D18.9 ADM5 CNIH4 GAS1 USP25 WDR48 SAA4 PLPP1 PSPHP1 SDHAP2 ATP13A5 PTGDR EYA2 ITIH4 RAVER2 ADH1B GATA5 WDHD1 ARL17A
F9 C3P1 RP11-583F2.1 PTH1R EIF4EP2 HAPLN1 IRX5 FSHR TM4SF4 DLX5 RNF146 DERA APOH SPHK1 ID1 SERPINF2 CPB2 CYP3A4 STOX1 IGFBP1 FREM1 TRPC6 NUS1P2 ID4 SLC38A9
FBXO8 CPHL1P DLX3 PI4K2B ATG14 HMX1 LIX1 AMER2 NR3C1 UPK2 HAND1 TCEA1 BNIPL RSPH4A SAMD11 GSTA2 HP ZNF449 CREBL2 IL5RA ARG1 APOA2 MEIS1 SERPINA3 GATA2
MTURN WNT6 ALX1 RAMP1 CLDN18 AGAP7P IFI16 GALK2 EPAS1 CLIC5 TFDP2 TMEM266 SLC28A2 WDSUB1 N4BP2L1 ERP27 TMPRSS13 HMGCS2 SP140L VSTM2B MBL2 SERPINA1 NUP42 ABCA12 FAM171B
CASQ2 TLL1 ZNF615 WDR19 ADRA2A GLB1 CRP COL21A1 PATJ RP11-497H16.8 CREBRF FOXP1 LBH IRX3 GPR146 ACSM1 ATP6V0D2 AC007326.1 ALDH3B2 PDE3A SLC25A12 NKX2-8 TARS3 MCOLN3 C6
CBLN1 ASTE1 UGT1A4 ZNF402P FOXC1 NKX2-6 DNAJB4 ZNF750 ST6GAL1 ALB SEMA3D TBC1D3K ANXA9 CFH CFC1 CYP2C8 EFNA1 HBP1 IL17RE A1CF NKX2-3 ABCA1 PPP2R2B TMC5 ADCK1
CTNNA3 RP5-961K14.1 FGG CCDC28A LINS1 HPX SPNS2 CHN2 PRR16 ADH4 GPR19 AGBL4 UBD SNW1 APCS CHRNG NDUFA6 PLA1A PLA2R1 TTR CDH9 MSX2 FGA RP11-823P9.3 ISL1
CLDN10 CYBRD1 TFAP2A CD55 CLCA1 SLC25A47 MEIS2 SLITRK4 CST4 C11orf96 TTC29 GRAP2 EPB41L3 AF111168.1 SEC31B HABP2 FABP1 RABEP1 AC244489.1 PRR15L TMEM135 LINC00431 TRIM55 GRHL3 AADAC
POU4F1 ZNF75D IGFBP3 TF GATA3 DLX6 SELENOP RASGEF1B ADAM28 RARB WASHC2A MAP3K8 TFAP2B KLHL14 VTCN1 VPS50 ID2 FMO5 TIGD7 ZC3H14 DLL1 SERPINA6 AFM HLA-DMA ZNRF2

Gene set: Nextgen Consortium Genesips Identifying GSE79636 1
Study: GSE79636
